sulfafurazole-5257
Homo sapiens, Harmonizome dataset CMAP Signatures of Differentially Expressed Genes for Small Molecules

Set type: small molecule perturbation
Association: gene-small molecule associations by differential expression of gene following small molecule perturbation
Measurement: gene expression by microarray

Increased expression (97):
- A4GALT (alpha 1,4-galactosyltransferase (P1PK blood group))
- AIPL1 (AIP like 1 HSP90 co-chaperone)
- ANKRD2 (ankyrin repeat domain 2)
- ARHGAP4 (Rho GTPase activating protein 4)
- ATP8A2 (ATPase phospholipid transporting 8A2)
- ATXN2L (ataxin 2 like)
- BCL2 (BCL2 apoptosis regulator)
- BMP1 (bone morphogenetic protein 1)
- C3 (complement C3)
- CD300C (CD300c molecule)
- CDC42 (cell division cycle 42)
- CDO1 (cysteine dioxygenase type 1)
- CEND1 (cell cycle exit and neuronal differentiation 1)
- CFAP410 (cilia and flagella associated protein 410)
- CLEC3B (C-type lectin domain family 3 member B)
- COL13A1 (collagen type XIII alpha 1 chain)
- DBT (dihydrolipoamide branched chain transacylase E2)
- DCSTAMP (dendrocyte expressed seven transmembrane protein)
- DRD2 (dopamine receptor D2)
- FAM120C (family with sequence similarity 120 member C)
- FAT4 (FAT atypical cadherin 4)
- FLJ11292
- FLRT2 (fibronectin leucine rich transmembrane protein 2)
- FN1 (fibronectin 1)
- FRMD4B (FERM domain containing 4B)
- FUT9 (fucosyltransferase 9)
- FZR1 (fizzy and cell division cycle 20 related 1)
- GNAO1 (G protein subunit alpha o1)
- H2AC4 (H2A clustered histone 4)
- HCN2 (hyperpolarization activated cyclic nucleotide gated potassium and sodium channel 2)
- HLF (HLF transcription factor, PAR bZIP family member)
- IFI35 (interferon induced protein 35)
- ING1 (inhibitor of growth family member 1)
- KCND3 (potassium voltage-gated channel subfamily D member 3)
- KCNMB2 (potassium calcium-activated channel subfamily M regulatory beta subunit 2)
- KCNS1 (potassium voltage-gated channel modifier subfamily S member 1)
- KDM5B (lysine demethylase 5B)
- KLHL29 (kelch like family member 29)
- KMO (kynurenine 3-monooxygenase)
- KRT17 (keratin 17)
- KSR1 (kinase suppressor of ras 1)
- L3MBTL1 (L3MBTL histone methyl-lysine binding protein 1)
- LINC01587 (long independently transcribed non-coding RNA 1587)
- MAP1A (microtubule associated protein 1A)
- MAP2K5 (mitogen-activated protein kinase kinase 5)
- MCF2 (MCF.2 cell line derived transforming sequence)
- MET (MET proto-oncogene, receptor tyrosine kinase)
- MXRA8 (matrix remodeling associated 8)
- NCOR2 (nuclear receptor corepressor 2)
- NDUFA2 (NADH:ubiquinone oxidoreductase subunit A2)
- NHERF2 (NHERF family PDZ scaffold protein 2)
- NOX4 (NADPH oxidase 4)
- ONECUT1 (one cut homeobox 1)
- PADI3 (peptidyl arginine deiminase 3)
- PAPPA2 (pappalysin 2)
- PART1 (prostate androgen-regulated transcript 1)
- PDE10A (phosphodiesterase 10A)
- PDE7B (phosphodiesterase 7B)
- PHF8 (PHD finger protein 8)
- PIK3IP1 (phosphoinositide-3-kinase interacting protein 1)
- PILRA (paired immunoglobin like type 2 receptor alpha)
- PPIAL4A (peptidylprolyl isomerase A like 4A)
- PPP1R37 (protein phosphatase 1 regulatory subunit 37)
- PRDM12 (PR/SET domain 12)
- PRKCB (protein kinase C beta)
- RASAL2 (RAS protein activator like 2)
- RBM26 (RNA binding motif protein 26)
- RHAG (Rh associated glycoprotein)
- RPL23AP53 (ribosomal protein L23a pseudogene 53)
- RSPH14 (radial spoke head 14 homolog)
- SCAND2P (SCAN domain containing 2 pseudogene)
- SERHL2 (serine hydrolase like 2)
- SFTPD (surfactant protein D)
- SGCD (sarcoglycan delta)
- SH2D3A (SH2 domain containing 3A)
- SLC24A1 (solute carrier family 24 member 1)
- SLC39A9 (solute carrier family 39 member 9)
- SNCAIP (synuclein alpha interacting protein)
- SNHG14 (small nucleolar RNA host gene 14)
- SPAG8 (sperm associated antigen 8)
- SPOCK1 (SPARC (osteonectin), cwcv and kazal like domains proteoglycan 1)
- SPOCK3 (SPARC (osteonectin), cwcv and kazal like domains proteoglycan 3)
- SRF (serum response factor)
- SULT4A1 (sulfotransferase family 4A member 1)
- SZT2 (SZT2 subunit of KICSTOR complex)
- TAGLN3 (transgelin 3)
- TBX5 (T-box transcription factor 5)
- TDRD3 (tudor domain containing 3)
- TECPR2 (tectonin beta-propeller repeat containing 2)
- TGM2 (transglutaminase 2)
- TRIM29 (tripartite motif containing 29)
- UNC119 (unc-119 lipid binding chaperone)
- UPK3B (uroplakin 3B)
- XIST (X inactive specific transcript)
- ZER1 (zyg-11 related cell cycle regulator)
- ZMAT4 (zinc finger matrin-type 4)
- ZNF423 (zinc finger protein 423)

Decreased expression (97):
- R3HCC1L (R3H domain and coiled-coil containing 1 like)
- SIX1 (SIX homeobox 1)
- MBNL3 (muscleblind like splicing regulator 3)
- ZFHX4 (zinc finger homeobox 4)
- LRRC20 (leucine rich repeat containing 20)
- JHY (junctional cadherin complex regulator)
- ASPHD1 (aspartate beta-hydroxylase domain containing 1)
- GNG3 (G protein subunit gamma 3)
- S100A4 (S100 calcium binding protein A4)
- RNF39 (ring finger protein 39)
- PAFAH2 (platelet activating factor acetylhydrolase 2)
- HSPA1L (heat shock protein family A (Hsp70) member 1 like)
- THRAP3 (thyroid hormone receptor associated protein 3)
- FFAR2 (free fatty acid receptor 2)
- TMEM242 (transmembrane protein 242)
- LMCD1 (LIM and cysteine rich domains 1)
- SLC12A6 (solute carrier family 12 member 6)
- CXXC4 (CXXC finger protein 4)
- PARD6A (par-6 family cell polarity regulator alpha)
- ZNF516 (zinc finger protein 516)
- USP20 (ubiquitin specific peptidase 20)
- PACSIN3 (protein kinase C and casein kinase substrate in neurons 3)
- ALDH3B1 (aldehyde dehydrogenase 3 family member B1)
- ENTPD5 (ectonucleoside triphosphate diphosphohydrolase 5)
- RASSF8 (Ras association domain family member 8)
- SLC35F5 (solute carrier family 35 member F5)
- TRMT2A (tRNA methyltransferase 2A)
- GAMT (guanidinoacetate N-methyltransferase)
- FER (FER tyrosine kinase)
- LOC390998
- WDR33 (WD repeat domain 33)
- NRGN (neurogranin)
- S100A7 (S100 calcium binding protein A7)
- RAB3IL1 (RAB3A interacting protein like 1)
- OR12D2 (olfactory receptor family 12 subfamily D member 2)
- TAOK1 (TAO kinase 1)
- IFI27 (interferon alpha inducible protein 27)
- NT5DC3 (5'-nucleotidase domain containing 3)
- FSTL3 (follistatin like 3)
- EPHX2 (epoxide hydrolase 2)
- CLUHP3 (CLUH pseudogene 3)
- NEUROD4 (neuronal differentiation 4)
- PDE6B (phosphodiesterase 6B)
- CORT (cortistatin)
- CDK20 (cyclin dependent kinase 20)
- PCDHB13 (protocadherin beta 13)
- ZNF652 (zinc finger protein 652)
- ZNF639 (zinc finger protein 639)
- MTA2 (metastasis associated 1 family member 2)
- CAMK4 (calcium/calmodulin dependent protein kinase IV)
- CIRSR (corepressor of RBPJ and splicing regulator)
- PLPP2 (phospholipid phosphatase 2)
- MAST3 (microtubule associated serine/threonine kinase 3)
- CIDEB (cell death inducing DFFA like effector b)
- DGKD (diacylglycerol kinase delta)
- RPL10L (ribosomal protein L10 like)
- PADI1 (peptidyl arginine deiminase 1)
- RAB30 (RAB30, member RAS oncogene family)
- SIRT6 (sirtuin 6)
- ZNF480 (zinc finger protein 480)
- CEP85 (centrosomal protein 85)
- RCBTB1 (RCC1 and BTB domain containing protein 1)
- ETV6 (ETS variant transcription factor 6)
- DNAAF2 (dynein axonemal assembly factor 2)
- OR2B6 (olfactory receptor family 2 subfamily B member 6)
- PGR (progesterone receptor)
- TLR5 (toll like receptor 5)
- GUSBP3 (GUSB pseudogene 3)
- HMOX1 (heme oxygenase 1)
- TCTN1 (tectonic family member 1)
- SLPI (secretory leukocyte peptidase inhibitor)
- XYLT2 (xylosyltransferase 2)
- CARF (calcium responsive transcription factor)
- CDK3 (cyclin dependent kinase 3)
- NR1H2 (nuclear receptor subfamily 1 group H member 2)
- DPY19L1P1 (DPY19L1 pseudogene 1)
- OAS3 (2'-5'-oligoadenylate synthetase 3)
- TMEM120B (transmembrane protein 120B)
- MFAP2 (microfibril associated protein 2)
- CLN6 (CLN6 transmembrane ER protein)
- RIN1 (Ras and Rab interactor 1)
- SLC25A21 (solute carrier family 25 member 21)
- DHX35 (DEAH-box helicase 35)
- SLC29A3 (solute carrier family 29 member 3)
- VIPR1 (vasoactive intestinal peptide receptor 1)
- FGF23 (fibroblast growth factor 23)
- SLC9A8 (solute carrier family 9 member A8)
- DAPP1 (dual adaptor of phosphotyrosine and 3-phosphoinositides 1)
- KIAA0319L (KIAA0319 like)
- LINC03124 (long independently transcribed non-coding RNA 3124)
- H2AC18 (H2A clustered histone 18)
- SCGB2A2 (secretoglobin family 2A member 2)
- ZDHHC14 (zDHHC palmitoyltransferase 14)
- CAMK1 (calcium/calmodulin dependent protein kinase I)
- NFKBIE (NFKB inhibitor epsilon)
- UBQLN4 (ubiquilin 4)
- C1orf105 (chromosome 1 open reading frame 105)
